Organism: Homo sapiens
Source: Enrichr library LINCS L1000 Chem Pert
Set type: genes differentially expressed after treatment with a drug or compound
Resource: https://clue.io/

Up-regulated or higher (63):
- BSPRY (B-box and SPRY domain containing)
- IGHM (immunoglobulin heavy constant mu)
- NUSAP1 (nucleolar and spindle associated protein 1)
- ITGB3 (integrin subunit beta 3)
- PMP22 (peripheral myelin protein 22)
- RAD50 (RAD50 double strand break repair protein)
- CNDP2 (carnosine dipeptidase 2)
- PSIP1 (PC4 and SRSF1 interacting protein 1)
- NPRL3 (NPR3 like, GATOR1 complex subunit)
- HUNK (hormonally up-regulated Neu-associated kinase)
- AURKA (aurora kinase A)
- COL11A2 (collagen type XI alpha 2 chain)
- RAB27A (RAB27A, member RAS oncogene family)
- ATP2B3 (ATPase plasma membrane Ca2+ transporting 3)
- SMC1A (structural maintenance of chromosomes 1A)
- NREP (neuronal regeneration related protein)
- HSP90B1 (heat shock protein 90 beta family member 1)
- DCTD (dCMP deaminase)
- ALDH9A1 (aldehyde dehydrogenase 9 family member A1)
- CACNA1D (calcium voltage-gated channel subunit alpha1 D)
- UBE3B (ubiquitin protein ligase E3B)
- MELK (maternal embryonic leucine zipper kinase)
- ARPC2 (actin related protein 2/3 complex subunit 2)
- HFE (homeostatic iron regulator)
- DDX4 (DEAD-box helicase 4)
- APEH (acylaminoacyl-peptide hydrolase)
- UBE2C (ubiquitin conjugating enzyme E2 C)
- ARL6IP4 (ARF like GTPase 6 interacting protein 4)
- DYNC1LI1 (dynein cytoplasmic 1 light intermediate chain 1)
- NPBWR2 (neuropeptides B and W receptor 2)
- CLN8 (CLN8 transmembrane ER and ERGIC protein)
- ELF5 (E74 like ETS transcription factor 5)
- DTL (denticleless E3 ubiquitin protein ligase adapter)
- NR2F6 (nuclear receptor subfamily 2 group F member 6)
- ZNF586 (zinc finger protein 586)
- PHGDH (phosphoglycerate dehydrogenase)
- EML3 (EMAP like 3)
- DPT (dermatopontin)
- KBTBD2 (kelch repeat and BTB domain containing 2)
- CEP104 (centrosomal protein 104)
- NRL (neural retina leucine zipper)
- HADHA (hydroxyacyl-CoA dehydrogenase trifunctional multienzyme complex subunit alpha)
- GOLGA2 (golgin A2)
- ATXN2L (ataxin 2 like)
- ANKRA2 (ankyrin repeat family A member 2)
- BRCA2 (BRCA2 DNA repair associated)
- GAPDH (glyceraldehyde-3-phosphate dehydrogenase)
- DBI (diazepam binding inhibitor, acyl-CoA binding protein)
- CLEC16A (C-type lectin domain containing 16A)
- CENPC (centromere protein C)
- DICER1 (dicer 1, ribonuclease III)
- UBQLN2 (ubiquilin 2)
- DPM2 (dolichyl-phosphate mannosyltransferase subunit 2, regulatory)
- NOL3 (nucleolar protein 3)
- EPS8 (EGFR pathway substrate 8, signaling adaptor)
- HSPH1 (heat shock protein family H (Hsp110) member 1)
- ALDOA (aldolase, fructose-bisphosphate A)
- CFH (complement factor H)
- HOXB8 (homeobox B8)
- CTRB2 (chymotrypsinogen B2)
- CCND1 (cyclin D1)
- PTK2B (protein tyrosine kinase 2 beta)
- MAP3K7 (mitogen-activated protein kinase kinase kinase 7)

Down-regulated or lower (80):
ARMH3, LYST, ETF1, APRT, BECN1, CMPK1, CYTH1, ZNF821, CDC16, ARFGEF1, B4GALT3, FBXL18, ACO2, KLHL9, AURKA, CAPNS1, KIAA0509, EGOT, ASS1, ELK4, ATMIN, RAB27A, AP2B1, NTRK2, IL22RA1,
FTSJ1, ATP8A1, PIN1, CPNE3, CD14, IKBKE, CADM4, HBS1L, RADX, FRZB, B9D2, PPIA, PPFIBP2, KCNK15, BCAP29, CAPRIN1, RREB1, LHCGR, PPP1R14B, MRPS16, AFF1, CD7, MAPKBP1, CSTF1, EFNA4,
PTPN21, ATP9A, ELAVL1, DTX2, SPINK2, CHD3, PIGB, EPRS1, LSR, COL4A1, PCMT1, CD55, DENND3, CDKN2D, STAT5B, IKBKB, IL6ST, BCLAF1, CFLAR, AKT1, EID1, MAGOHB, SLC5A6, IMPDH1, IL1R1,
GAD2, CDC45, DSP, ZNF83, CEP85

Gene set: CPC018 ASC 24H-nsc 632839 hydrochloride-10.0
